# Pyrene

Organism: Homo sapiens
Source: Harmonizome dataset DeepCoverMOA Drug Mechanisms of Action
Set type: drug perturbation
Association: gene-small molecule associations by differential expression of gene following small molecule perturbation
Measurement: protein expression by mass spectrometry

An ortho- and peri-fused polycyclic arene consisting of four fused benzene rings, resulting in a flat aromatic system. (Chemical Entities of Biological Interest Ontology, CHEBI_39106)

High expression (100):
CELSR3, SBSN, AZGP1, TMEM64, STARD13, GPR161, LAMA2, SLC38A1, HIPK1, DOLK, ALDH1L2, MYH2, DOHH, HAUS7, BRF2, MIEN1, SLC41A3, HTD2, PLEKHG6, PABIR1, PDGFC, TEAD2, ENDOG, CST6, MSH5,
TMEM208, TTLL5, ZMAT3, MAGEF1, HNRNPK, OIP5, ADCY6, LYST, TELO2, POLR1F, ZNF777, CEP68, SLC25A37, CNOT7, PPP4R4, ATF1, GPHRA, PIP, ENDOV, MALSU1, ELL3, AXIN2, KCTD6, SNTB1, YBX3,
NEIL1, PIGH, TAF1D, TMEM68, PARP9, CLCN5, STK36, ATPSCKMT, ODC1, HAX1, H3-3A, TMEM135, RBM18, ALDH3B1, COMMD6, CYTH3, VASN, STN1, NRIP1, CKM, PIGU, VPS16, ZNF57, ACTL8, CCDC138,
GLMP, NAP1L1, PRDM16, FYRD1, UBE2W, UQCRH, MCPH1, UPP1, TMEM230, MEGF8, SLC35C1, RNFT2, TRIM23, SLC25A23, L3MBTL2, PDXP, AOC1, GALNT18, GALNT11, PLCB4, ZHX2, ENPP5, CCM2, ADCY9, ABHD5

Low expression (100):
TUB, EPHA4, PRAME, TTLL4, PISD, DNAH5, SRD5A3, KDM5B, SLC6A17, SPEG, FBXW2, ZBED2, ADSS1, FARP2, DYNC2I1, LRRC28, CYB5R2, SH3YL1, EIF1AX, PARP16, ARHGAP42, SLC16A10, KCNN4, GID8, TP73,
TGFB1I1, TM7SF3, MARCHF7, BAIAP2, SIGIRR, ELOF1, PARD6A, AP1S3, ZNF286B, CDC26, IL10RB, HSH2D, CENPP, TJAP1, CRAT, TECPR1, PROS1, TCP11L1, FTL, YPEL5, ORMDL1, GALNT5, CRPPA, CACNB3, NBEAL1,
FDFT1, USP53, ABRACL, SRCIN1, AKT1S1, KLHL25, RALGAPA2, NCOA1, KSR2, MTRF1, TASP1, RUSC2, FAM53C, MED31, ATG4D, GAB1, NARS2, NLGN2, TMUB2, NUCB2, INAVA, GRHL2, TSC22D1, MAPKBP1, EPS8L1,
TIMM22, LRFN1, TTC14, STMN1, PTMS, FAM219B, RARA, RBPJL, KSR1, FSD1L, HSPA8, FITM2, GPRASP2, ZNF165, ADGRF1, SP100, CENPH, FBXO41, ERVK3-1, CRBN, FAM241B, CRIP1, ALKBH5, CDKN3, FARP1

Link: https://pubchem.ncbi.nlm.nih.gov/compound/31423
